Regorafenib_SW 1271
Homo sapiens, Harmonizome dataset Tahoe Therapeutics Tahoe 100M Perturbation Atlas

Regorafenib perturbation in SW 1271 cell line (Tahoe Therapeutics)

Set type: drug perturbation
Association: gene-drug perturbation associations by differential expression of gene following drug perturbation
Measurement: gene expression by RNA-seq

Increased expression (100):
ZC3HAV1 HILPDA ATP13A3 UACA RBM39 PTMA CAPRIN2 ITCH DSCAM P4HA1 ZNF292 SETD5 THSD4 MRE11 FLNB NKTR RAD51B PICALM SDC4 LDHA EEF2 PPP6R3 RSRC2 PDGFA ABI2
ESYT2 FMNL2 NF1 YWHAE SPAG9 IGFBP3 RBM25 CUL4B GIGYF2 ERC1 SEPTIN2 ITGB1 DLG1 DTNA FAM13A CEP250 KIAA1958 SCFD1 NDRG1 DERA FNBP4 KDM5B SIPA1L3 TAS2R14 PTK2
HSP90AB1 ANKRD12 SEC62 CD2AP AKAP12 UBE2B SRP54 MACF1 BAZ2B TM9SF2 SFPQ RBM5 PPP2R2A DDX46 UBE2K ANKRD36C NPTN EIF4B ANKRD36 SREK1 WSB1 CASC3 PRELID2 MTDH STAT1
PRKRIP1 AKAP9 SFXN1 GGNBP2 AKAP13 ZNF148 ZCCHC7 RPS27A TPM3 TBC1D5 RAB1A NCKAP1 LRRFIP2 BNIP3L GOLGA4 PPFIA1 MGAT5 MNAT1 SRPK1 ITPR2 TMF1 PEAK1 GPBP1 CDC42BPB UBR4

Decreased expression (100):
GAPDH LOC112694756 TPT1 TMSB10 HSP90AA1 FNDC3B HMGA2 SERPINE2 IL6ST NFE2L2 PALM2AKAP2 PLOD2 FTH1 ABTB2 IER3 SVIL ERO1A GNAQ TPI1 CD55 TXNRD1 BIRC3 CD44 PNRC1 H3-3B
HSP90B1 POTEF NUCKS1 RPLP1 RPL35A HSPA5 RPS25 TUBA1B CANX ATF7IP SEMA4B RPS19 ATP2B1 DNAJC1 FTL ERC2 FBXL17 TTC19 PMEPA1 HIVEP2 ZFAND3 PGK1 BIRC6 ERBIN MORF4L1
MEMO1 RPS3 PRG2 ANO6 NR4A3 ZSWIM6 CUL3 CRIM1 BMPR2 GOLT1B FAM3C SENP6 HSPA9 OXSR1 PSMA7 NSMCE2 RACK1 GOLM2 CAVIN1 RPL27A YWHAZ KPNB1 BMERB1 CTNNA1 RSF1
ZCCHC14 RNF121 LGALS1 JARID2 CDK6 PJA2 NR1D2 IFIT2 ARID1B LARP1 CCNH NCOA1 INTS6 LTN1 DSE PGGT1B FMR1 NR4A2 KCNMA1 RTN4 MT2A NEDD4 QKI BZW2 RPS14
